Organism: Homo sapiens
Source: Harmonizome dataset CMAP Signatures of Differentially Expressed Genes for Small Molecules
Set type: small molecule perturbation
Association: gene-small molecule associations by differential expression of gene following small molecule perturbation
Measurement: gene expression by microarray

Increased expression (100):
NPC1, FADS2, XDH, HMOX1, PSG4, C1S, ENTPD7, FGF2, MARS1, TAPBP, KDM4A, ZNF76, DHRS9, FAS, CSGALNACT2, SRSF1, AZI2, BAX, SEC22B, YIPF4, TMEM259, HAPLN1, MAP9, OSMR, XIAP,
ABCC6, GCNT2, NEAT1, DGCR11, ZNF862, PTHLH, STON1, ACSL5, ATP7A, SLC5A3, RCN3, PLSCR3, RYR2, TNFSF15, KDM7A, RPS9, ABHD3, INO80B, ERAP1, TRMO, ALDH3B1, SPATA6, C9orf40, SCD, DNAJB9,
COPS8, FLVCR2, SMG5, TIA1, NOX1, SOAT1, DDIT3, HERPUD1, STX16, BMP2K, PLCG1, GOSR2, TMED7, KCNN1, PLXND1, CCNJ, KMT5A, POLR1F, CALR, SLC7A11, SOCS6, DNAH3, FAM174B, ADK, LOX,
ZNF384, SLC12A4, GLRX, TLE4, S100A11, PLSCR4, TUBB2B, ZNF573, CRELD1, PLD1, DHODH, HPS1, NXPE3, PHF3, ESRRA, PTCRA, BLZF1, KLF5, SLC35A2, DTWD1, ERO1A, EID1, NPY6RP, SUPT20H, DAZAP2

Decreased expression (97):
- KRT33A (keratin 33A)
- TSPAN8 (tetraspanin 8)
- SCGB2A2 (secretoglobin family 2A member 2)
- ZNF408 (zinc finger protein 408)
- ODF2 (outer dense fiber of sperm tails 2)
- EGLN2 (egl-9 family hypoxia inducible factor 2)
- ASB13 (ankyrin repeat and SOCS box containing 13)
- SH3GL2 (SH3 domain containing GRB2 like 2, endophilin A1)
- DEF6 (DEF6 guanine nucleotide exchange factor)
- CENPT (centromere protein T)
- NOCT (nocturnin)
- STEAP4 (STEAP4 metalloreductase)
- PSKH1 (protein serine kinase H1)
- ADCY6 (adenylate cyclase 6)
- YY2 (YY2 transcription factor)
- ZNF34 (zinc finger protein 34)
- MON1B (MON1 vesicular trafficking associated B)
- SMA4
- ZNF721 (zinc finger protein 721)
- TUBG2 (tubulin gamma 2)
- MPP1 (MAGUK p55 scaffold protein 1)
- PTDSS2 (phosphatidylserine synthase 2)
- IRF1 (interferon regulatory factor 1)
- DMTN (dematin actin binding protein)
- PRR15L (proline rich 15 like)
- H1-6 (H1.6 linker histone, cluster member)
- MSX1 (msh homeobox 1)
- GEMIN4 (gem nuclear organelle associated protein 4)
- RUSC2 (RUN and SH3 domain containing 2)
- POLE (DNA polymerase epsilon, catalytic subunit)
- CDIP1 (cell death inducing p53 target 1)
- CCNE1 (cyclin E1)
- THAP7 (THAP domain containing 7)
- DTX2 (deltex E3 ubiquitin ligase 2)
- LAMC3 (laminin subunit gamma 3)
- IL17RA (interleukin 17 receptor A)
- POMT2 (protein O-mannosyltransferase 2)
- SLC25A23 (solute carrier family 25 member 23)
- NOL12 (nucleolar protein 12)
- NOTCH1 (notch receptor 1)
- STX1A (syntaxin 1A)
- GTF3C5 (general transcription factor IIIC subunit 5)
- LYPD1 (LY6/PLAUR domain containing 1)
- MICAL3 (microtubule associated monooxygenase, calponin and LIM domain containing 3)
- XAB2 (XPA binding protein 2)
- DEPTOR (DEP domain containing MTOR interacting protein)
- RGS20 (regulator of G protein signaling 20)
- EEF2KMT (eukaryotic elongation factor 2 lysine methyltransferase)
- PEX26 (peroxisomal biogenesis factor 26)
- CUEDC1 (CUE domain containing 1)
- FURIN (furin, paired basic amino acid cleaving enzyme)
- PLEKHO2 (pleckstrin homology domain containing O2)
- CCNT1 (cyclin T1)
- SLC9A1 (solute carrier family 9 member A1)
- TRIM66 (tripartite motif containing 66)
- ANKEF1 (ankyrin repeat and EF-hand domain containing 1)
- FAM86C1P (family with sequence similarity 86 member C1, pseudogene)
- CCDC85C (coiled-coil domain containing 85C)
- FBXL7 (F-box and leucine rich repeat protein 7)
- ZNF324 (zinc finger protein 324)
- CARD8 (caspase recruitment domain family member 8)
- SCUBE3 (signal peptide, CUB domain and EGF like domain containing 3)
- C1QTNF1 (C1q and TNF related 1)
- GLS2 (glutaminase 2)
- COPS7B (COP9 signalosome subunit 7B)
- VEGFB (vascular endothelial growth factor B)
- PRKX (protein kinase cAMP-dependent X-linked catalytic subunit)
- NR1H2 (nuclear receptor subfamily 1 group H member 2)
- HIVEP3 (HIVEP zinc finger 3)
- SNTA1 (syntrophin alpha 1)
- ELP6 (elongator acetyltransferase complex subunit 6)
- ARID3B (AT-rich interaction domain 3B)
- TAF4B (TATA-box binding protein associated factor 4b)
- TEDC2 (tubulin epsilon and delta complex 2)
- BMERB1 (bMERB domain containing 1)
- ZNF574 (zinc finger protein 574)
- DZANK1 (double zinc ribbon and ankyrin repeat domains 1)
- RPH3AL (rabphilin 3A like (without C2 domains))
- PLCB3 (phospholipase C beta 3)
- LYPD3 (LY6/PLAUR domain containing 3)
- ZNF696 (zinc finger protein 696)
- STAG3L1 (STAG3 cohesin complex component like 1 (pseudogene))
- PPDPF (pancreatic progenitor cell differentiation and proliferation factor)
- TGFBI (transforming growth factor beta induced)
- SOX12 (SRY-box transcription factor 12)
- POMT1 (protein O-mannosyltransferase 1)
- UBTF (upstream binding transcription factor)
- MYBL2 (MYB proto-oncogene like 2)
- HOXA2 (homeobox A2)
- HOMER2 (homer scaffold protein 2)
- NINJ1 (ninjurin 1)
- FAAP100 (FA core complex associated protein 100)
- SUV39H2 (SUV39H2 histone lysine methyltransferase)
- STK16 (serine/threonine kinase 16)
- LAMA5 (laminin subunit alpha 5)
- PXDC1 (PX domain containing 1)
- H2AC13 (H2A clustered histone 13)

Set: nordihydroguaiaretic acid-1223
